Organism: Rattus norvegicus
Source: Enrichr library DrugMatrix
Set type: genes differentially expressed in rat or human cells and tissues after a compound
Resource: https://ntp.niehs.nih.gov/drugmatrix/

Up-regulated or higher (303):
Dsp, Bsg, Atp5mc1, Trim72, Gja1, Abcf1, Ogfrl1, Fundc1, Clpx, Hltf, Pdp1, Prkch, Rab11b, Mrps7, Pfkm, Mypn, Prph, Chordc1, Ppp1r12a, Fam162a, Tmem38a, Golga4, Mrpl17, Wbp2, Dram2,
Sar1b, Actn2, Csnk1d, Cdc42, Mapk12, Ptgr2, Ppp2ca, LOC685548, Col6a3, Lamp1, Tcp11l2, Hprt1, Serf2, Txnip, Dynlt3, Ephx2, Atp1a2, Tmcc2, Ugdh, Atad1, Sod2, Palm2akap2, Csrp3, Acox1, Ndufs2,
C13h1orf115, Lias, Cyp4b1, Snw1, LOC120102456, Slain2, Bcas2, Mcl1, Ugp2, Hspa5, Psmd4, C20h6orf136, Dync1li2, Lamtor2, Acat1, Lrpprc, Mrps18b, Zfp36l1, Rnf5, Kcna2, Ckm, Decr1, Hrc, Retsat, Mrps16,
Prdx1, Arl2bp, Dlc1, Rab5if, Ccni, Suclg1, Secisbp2l, Ptpn11, Eif5, Ube2z, Hadh, Scoc, RGD1565889, Pnpla2, Mrfap1, Gpihbp1, Mrpl45, Pdk1, Cpt1a, Gfm1, Tns1, Abra, Hbs1l, Uqcrc2, Dpp7,
Psma6, Pmvk, Xpo1, Sorbs2, Timm21, Ivns1abp, Cpd, Macrod1, Itgb1bp2, Plekha1, Ldhb, Eif4ebp1, Mtmr2, Maf1, Rac1, Cox10, Timm23, Tmem80, Trio, Aldh6a1, Plekhb2, Ppfibp1, Cox8b, Zeb1, Tnfrsf12a,
Uqcc1, Ltbp4, Kcnj8, Htra1, Ints13, Mpc1, Ccdc47, Rnf10, Rtn1, Nfib, Mtch2, Hibadh, Ywhah, Gdi2, Pxmp2, Doc2g, Ldhal1, Tmt1a, Cd36, Cdkn1a, Trap1, Acta1, Sox18, Rraga, Vegfa,
Eif2b4, Prodh1, Gnpat, Sub1, Pnrc1, Mylk3, Cdc50a, Glul, Hmga2, Sypl1, Cavin3, Cpeb4, Hspa8, Ccdc141, Pecr, Bzw2, Pacsin2, Crym, Ubxn6, Larp7, Sdhb, Mrps35, Tspan12, LOC690109, Usp38,
Ndufs7, Mob4, Acadvl, Slc35f5, Cacna2d1, Echs1, Pdlim3, Egln3, Cavin1, Nap1l4, Mybpc3, Scn7a, Mpdz, Myl3, Bckdk, Pcca, Kat5, Ppargc1a, Mrps9, Hspb6, Bckdhb, Immt, Psmd6, LOC686139, Got2,
Bhlhe41, Slc25a20, Ypel3, Arid2, Gadd45a, Slc38a2, Alas2, Ppp1r3c, Akr1b1, Rpl6, Pgk1, Gbe1, Plxnb1, Mfn2, Ube2b, Psma1, Ndufa5, Psmc2, Zfp541, Atp5f1c, Psmd1, Xirp1, Tardbp, Rab11fip3, Cd1d1,
Ppp1cc, Cpt1b, Sh3bgrl3, Casq2, Lrrfip2, Tmod3, Ppm1b, Habp4, Cyb5b, Pacsin3, Ip6k1, Pole4, Laptm4b, Trim63, Anapc5, Adprhl1, Nfe2l2, Rrad, Psma2, Pttg1ip, Thada, Sesn1, Lmcd1, Spink8, Csde1,
Cryab, Agl, Idh3g, Fam111a, Atp5f1d, Aifm1, Obscn, Cops9, Pdk4, Slc6a8, Acsl1, Vdac2, S100a16, Abhd18, Ddx50, Pmpca, Tmem50b, Gpc1, Dnajc8, Ndufa10l1, Rpp14, Ndufb11, Tnni3, Hddc3, Cisd1,
Coa5, Ptgr1, Akap17a, Rad23b, Nsmaf, Mtx2, Ldaf1, Phpt1, Mrps31, Itga7, Slc30a9, Rapgef5, Rcan2, Mrpl16, Arl8b, Marchf6, Egln1, Kansl2, Atp5pb, Fhl2, Hk1, Dst, Prkar1a, Cul3, Scp2,
Rps11, Eif3g, Atp5f1a

Down-regulated or lower (297):
Abi3bp, Acadm, Ackr3, Acta2, Ada, Adamtsl4, Aif1, Ak3, Akr1a1, Akt1, Amigo2, Anapc2, Anpep, Anxa1, Anxa5, Ap1s2, Apoa1, Apoo, Arap1, Arhgap18, Arhgap21, Arhgdib, Arl6ip5, Atp1b1, Atp5mc2,
Atp5mc3, Atp5mf, Atp5po, Banf1, Bcap31, Bola1, Bola3, Bri3, C1qa, C1qb, C1qc, C2, Ca3, Calm2, Calm3, Casq1, Cav1, Cavin2, Ccdc80, Ccl5, Ccl6, Ccnd2, Ccng1, Cd302, Cd48,
Cd74, Cdh13, Cdip1, Cdk5, Cep85, Cfl1, Churc1, Cidea, Clic4, Clta, Col6a1, Cope, Cops4, Copz1, Coq9, Cox17, Cox5a, Cox6a2, Cox7b, Csrp1, Ctss, Cxcl11, Cxcl9, Dab2ip, Dcn,
Dcxr, Dhrs11, Dhrs7c, Dlat, Dstn, Dynll1, Dyrk2, Eif3h, Eif4a1, Eln, Emc10, Enc1, Esd, Etfb, Faap24, Fabp1, Fabp4, Fam120a, Fat1, Fgl2, Fhl1, Fitm1, Fkbp1a, Flna, Fmc1,
Fth1, Gabarap, Gask1b, Gbp2, Glod5, Gmfg, Grpel1, Gstp1, Gtf2h5, H2az2, Hmgb1, Hmgn3, Hnrnpk, Hnrnpm, Hspe1, Ibsp, Icam2, Id3, Ifngr1, Iftap, Igfbp3, Igfbp5, Il2rg, Inha, Irf1,
Irf2bpl, Irf9, Itm2c, Jade1, Jam2, Kdelr1, Kdelr2, Kgd4, Klf4, Pnp, Krcc1, Ldb3, Ldha, Lgals3, Lgals3bp, Lhfpl6, Lmod2, LOC100125365, LOC100910973, Lsm5, Lyz2, Mavs, Mfap5, Mgp, Micos10,
Mlip, Mmp14, Mrpl18, Mrps15, Myadm, Myh9, Ndufa3, Ndufb10, Ndufb5, Ndufb7, Ndufv2, Nedd4, Nexn, Nfyc, Nid2, Nlgn2, Nme2, Npc2, Nrbp2, Nrep, Nsa2, Ntmt1, Ola1, Ostf1, P4ha2,
Pacc1, Pcolce, Pdcd6ip, Pgam1, Phospho1, Pitrm1, Plac8, Plat, Plin3, Plpp7, Polr2f, Popdc2, Postn, Ppp1r18, Prap1, Prdx2, Psma5, Psmb10, Psmb3, Psmb4, Psmb7, Psmb9, Psme1, Psme2, Ptgis,
Pts, Qki, Rab11a, Rab11fip5, Rab29, Rack1, Ramp2, Ran, Rbis, Rbm10, Rbp1, RGD1561181, Rhoc, Rmdn3, Rnase4, Rnpep, Rpl10, Rpl10a, Rpl12, Rpl23, Rpl29, Rpl32, Rpl39, Rps15, Rps17,
Rps19, Rps3a, Rps6, Rps8, Rpsa, RT1-Da, RT1-DMb, Rufy1, S100a4, S100g, Samd9, Samm50, Sdcbp, Selenow, Septin2, Serping1, Sgcb, Shank3, Slc25a3, Slc25a4, Sln, Slu7, Smim7, Smim8, Smpd1,
Snrpel1, Snx3, Son, Sparc, Sptbn1, St3gal5, Stat1, Stat2, Stk10, Stmn1, Tacr1, Tagln2, Tap1, Tbce, Tceal9, Tgoln2, Timm10, Tmed10, Tmed2, Tmed7, Tmed9, Tmem134, Tmem14c, Tmem223, Tmem248,
Tmem41a, Tmem65, Tpm1, Tpm2, Tppp3, Tpt1, Trim5, Tst, Txn1, Tyrobp, Ube2l6, Uqcrh, Urod, Use1, Vim, Vps36, Wars1, Wdr13, Wtap, Ybx1, Zfp330, Zmat2

Set: 33'5-Triiodo-L-Thyronine-0.001 mg/kg in PEG400-Rat-Heart-1d
